Organism: Homo sapiens
Source: Enrichr library Sciplex Drug Perturbation Signatures 2025
Set type: genes differentially expressed after treatment with a drug or compound
Resource: https://jaspar.elixir.no/

Up-regulated or higher (499):
ABAT, ABI2, ABL2, ADPGK, AFG2A, AGAP1, AKAP9, ALCAM, ANKRD12, AP1S3, AP2S1, APOLD1, ARID3A, ARL6IP1, ARMC9, ARSD, ARTN, ASS1, ATAD2, ATF7IP, ATF7IP2, ATP1B1, ATP6V0D1, ATXN1, ATXN7,
AURKA, BAG1, BAG3, BAZ2B, BCAS4, BCKDHB, BCL2L1, BPTF, BRI3BP, BRIP1, CAB39, CABIN1, CALCR, CALR, CANT1, CANX, CCAR1, CCDC125, CCDC170, CCND1, CCNI, CD9, CDC25C, CDC27, CDC42BPA,
CDC42BPB, CEACAM6, CELF1, CENPE, CENPF, CENPI, CERT1, CHLSN, CHST15, CKAP4, CKAP5, CLASRP, CLDN3, CLDN4, CLN8, CLSTN2, CLTC, CMTM4, CMYA5, CNKSR3, CNNM2, CNOT4, COBL, COG4, COL12A1,
COMMD1, COPG2, COX6C, COX8A, CPT1A, CREBBP, CSNK1A1, CTSB, CTSD, CUEDC1, CUL3, CXXC5, CYP20A1, DAD1, DCAF7, DCLK1, DDB2, DDHD1, DDX10, DEPDC5, DHDDS, DIAPH1, DIP2C, DMXL1, DNAJC5,
DPY19L4, DPYD, DSCAM, DTWD1, DUSP16, EEF2, EHMT1, EIF2A, ELMOD3, ELP2, EML1, ENAH, ENO1, ENPP1, EPCAM, EPHA4, EPHA6, EPS8, ERBB3, ERBB4, ERBIN, ERC2, ESR1, ESYT2, EVL,
EXOC6, FAM120C, FAM168A, FARP1, FAU, FBXL17, FCHSD2, FDPS, FKBP15, FLNA, FLNB, FNBP1, FOXP1, FTL, FUT9, GAN, GAPDH, GATA3, GINM1, GLCCI1, GLG1, GLO1, GLRA3, GNB1, GNB2,
GNGT1, GOLGB1, GPATCH2, GPD2, GRB2, GREB1, GRINA, GSE1, GTF2H3, GTSE1, GULP1, H2AC6, H2AZ2, H2BC5, HADHA, HCFC1, HELLS, HERC1, HERC4, HIP1, HIPK2, HIVEP3, HNRNPU, HS3ST3A1, HSH2D,
HSP90AB1, HSP90B1, IER3, IGF1R, INSIG1, INSR, IP6K2, IQGAP3, IRF2BPL, IST1, ITPK1, JARID2, KANSL1, KANTR, KAT6A, KAT6B, KAZN, KDELR1, KIAA1958, KIF14, KIF3B, KIF4A, KIF5B, KLHDC10, KMT2C,
KNL1, KPNB1, KRT19, LARGE1, LARP4B, LDLR, LIN52, LNX1, LOC112694756, LRBA, LRRC58, LRRFIP2, LSM14A, LTBP1, MACF1, MACROD2, MAML3, MAP3K1, MAP3K20, MAPK3, MARCHF3, MARK2, MARK4, MARVELD2, MAST2,
MAST4, MED13L, METRNL, METTL2A, MIDEAS, MKI67, MLPH, MPHOSPH9, MRPL9, MRPS10, MUC1, MUC5B, MYCBP2, MYDGF, MYO5C, MYO6, MYOF, NALF1, NBEA, NBPF11, NCAM2, NCAPD2, NCOA2, NCOA3, NCOR2,
NFAT5, NFATC3, NFE2L2, NFIB, NOL10, NOL8, NOS1AP, NPEPPS, NQO1, NR2F2, NSD2, NT5C2, NUCB1, NUCKS1, NUP160, ODF2, PAFAH1B1, PAN3, PAPSS2, PAXBP1, PCDH7, PCED1B, PCLAF, PCNX4, PCYOX1,
PDCD6IP, PDE8A, PDIA6, PDPR, PHACTR2, PHACTR4, PHIP, PIGU, PIK3CA, PIK3CB, PIK3R1, PKM, PKN2, PLCB1, PLCB4, PLEC, PLEKHA6, PLIN3, PLOD2, PNRC1, POGZ, PPP1R15B, PPP2R3A, PPP3CA, PPP4R3B,
PREX1, PRKAG2, PRKCE, PRKDC, PRPF40A, PRR11, PRSS23, PSMD5, PSMD6, PTBP1, PTGES3, PTGR1, PTPN1, PTPN13, PTPRA, PTPRG, PTPRK, PTPRN2, PUM1, QKI, QRICH1, R3HCC1L, RAB14, RAB31, RABEP1,
RAD21, RAD51C, RAPGEF2, RASSF8, RBM14-RBM4, RBM15, RDX, REST, RIGI, RNF138, RNF19A, RNF213, ROBO1, ROCK1, ROCK2, RPL10A, RPL14, RPL18, RPL18A, RPL35, RPL35A, RPL7A, RPLP0, RPLP2, RPN2,
RPS11, RPS12, RPS18, RPS19, RPS6KB1, RPS8, RPSA, RSRC1, RUNX1, SAE1, SAMD9, SAP130, SCAF11, SCD, SCD5, SCLT1, SEC13, SEC61A1, SERGEF, SET, SETD1B, SEZ6L2, SF3A1, SF3B4, SFTPA2,
SFXN2, SGCG, SH3BP5, SH3D19, SH3GLB2, SHANK2, SIPA1L2, SIPA1L3, SKA2, SLC12A2, SLC22A23, SLC2A10, SLC35F5, SLC38A1, SLC39A6, SLC4A10, SLC7A2, SLCO3A1, SMAD5, SMIM14, SNX24, SNX4, SORT1, SOS1, SPDEF,
SPTSSB, SSBP2, SSR2, ST14, STARD10, STARD13, STAT1, STAU2, STIL, STIP1, STT3B, STXBP5, SULF1, SUMF2, SVIL, SYBU, SYNGR2, SYTL2, TANGO6, TAOK1, TAOK3, TAPBP, TAX1BP1, TBC1D12, TBC1D5,
TBC1D9, TBX2, TCF25, TDP1, TENT5A, TFF1, TFF3, THUMPD1, TIAM1, TMBIM6, TMEM135, TMEM184C, TMEM192, TMEM64, TMTC2, TNPO3, TNRC6C, TOB1, TOPBP1, TP53, TPX2, TRIM24, TRIM56, TSC22D2, TSLIG1,
TTC1, TTC6, TUBA1B, TUBA1C, UBA6, UBB, UBE2H, UBE2I, UBE2M, UBE2R2, UBE2V2, UBE3D, UBR5, UBTF, UBXN2A, UGCG, UGDH, UNKL, UPF1, USP34, USP37, USP39, USP54, VPS45, VPS53,
VPS8, WASL, WIPI1, WSB1, XBP1, XRCC2, YIPF4, YWHAB, ZBTB4, ZC3H13, ZC3H3, ZDHHC12, ZMYND11, ZMYND8, ZNF106, ZNF292, ZNF367, ZNF638, ZNF710, ZNF721, ZNF778, ZNF786, ZNF91, ZNRF1

Down-regulated or lower (497):
ABCC1, ABCC5, ACBD5, ACBD6, ACIN1, ACTN1, ACTN4, ADAM10, ADAR, ADCY1, ADGRV1, ADIPOR2, ADNP, AGTPBP1, AK1, AKAP13, AKAP8, AMZ1, ANAPC5, ANK3, ANKRD17, ANKRD50, ANO10, ANXA2, AOPEP,
APBB2, APRT, AREG, AREL1, ARFIP1, ARHGAP1, ARID4B, ARL15, ASCC2, ASCC3, ASXL2, ATE1, ATP11A, ATP11C, ATP1B3, ATP2B4, ATP5MC1, ATP5MJ, ATP6AP1, ATP6V0A2, ATP8A2, ATP9A, B4GALT1, BAZ1A, BCAS3,
BCL7C, BICRAL, BRD8, BRWD1, CACNG4, CADM1, CALM2, CAMK1D, CAPZB, CASK, CBL, CCDC91, CCN5, CCNY, CCSER1, CCT7, CDC73, CDK5RAP2, CDV3, CDYL, CEP89, CERS6, CGGBP1, CHD1, CHD4,
CHD6, CHD9, CLSTN1, CMC2, COA1, COG5, COG8, COQ10B, CPA6, CSNK2A2, CSRP1, CST3, CTNNA1, CTNNBL1, CUX1, CWC27, CYP24A1, DAAM1, DCAF1, DCTN5, DDX6, DGKH, DHX9, DIP2A, DLC1,
DLG5, DMXL2, DNAAF9, DNM2, DNMBP, DOCK1, DSG2, DSPP, DSTN, DTNA, DTNB, DYNC1H1, DYRK1A, EEF1A2, EEF1B2, EIF3H, EIF4G3, EIF5AL1, EIPR1, ELOF1, EMP2, EP400, EPS15L1, ERRFI1, ESCO1,
ESYT1, ETF1, EXO1, EXOC6B, EZR, FAF2, FAM193A, FANCA, FARS2, FBXO11, FCHO2, FER, FGD4, FGF12, FGF13, FHIP1A, FKBP4, FNBP4, FOXN3, FOXO1, FRAS1, FUS, FUT8, FXYD3, FYCO1,
GABPB2, GALNTL6, GAREM1, GATAD2A, GFRA1, GIPC1, GMDS, GNAQ, GOLGA4, GOLIM4, GPATCH8, GPC6, GPRC5A, GRAMD1A, GRHL2, GTF2I, HDGFL3, HEATR1, HECW2, HID1, HIF1A, HMGB1, HNRNPC, HNRNPD, HNRNPF,
HSP90AA1, HSPB1, HSPD1, IDI1, IFI27, IFI6, IGFBP5, IL10RB, IMMP2L, INO80D, INPP4B, INTS2, INVS, IQCN, ITGA2, ITGAV, ITGB1, ITGB4, ITGB6, ITPRID2, ITSN1, ITSN2, KCNK1, KDM2A, KDM3B,
KIAA1671, KIDINS220, KIF23, KNTC1, KPNA3, KRT18, KRT8, KYNU, LAPTM4A, LDLRAD4, LGALS3BP, LITAF, LMNA, LOC102724023, LRIF1, LRIG1, LRMDA, LRP11, LRP1B, LRPPRC, LRRC69, LSG1, LSR, LUC7L, LUZP1,
MACROH2A1, MACROH2A2, MAGED2, MAGI3, MALRD1, MAP3K5, MAP4, MAP7, MAPK1, MAPKAP1, MAPKAPK2, MARK3, MB21D2, MCCC2, MCM7, MED13, MED27, METTL8, MGAT5, MICU1, MKLN1, MLLT3, MMS19, MON2, MREG,
MROH1, MRPL3, MRPS18B, MRTFA, MRTFB, MSI2, MTHFD1L, MTMR6, MYH14, MYH9, MYL12A, MYO9B, MZT2B, NAA25, NACC1, NCKAP5, NCOA4, NEBL, NEDD9, NEMP1, NFATC2, NHS, NIBAN2, NKAIN1, NMRAL1,
NOL4L, NOP56, NOTCH2, NPIPB4, NPNT, NR6A1, NRCAM, NRIP1, NRP1, NT5C3A, NUBPL, NUP107, OLA1, OSGIN2, OST4, PABPC1, PACS1, PACS2, PAFAH1B3, PALLD, PARD3, PARD3B, PARD6B, PARG, PARP6,
PAWR, PBX3, PCSK6, PDPK1, PDS5A, PDS5B, PDSS2, PDXK, PDZRN3, PEMT, PFKP, PGCKA1, PHF14, PHF21A, PI4KA, PIAS2, PICALM, PIEZO1, PITPNB, PLCG1, PLXDC2, PMEPA1, PNKD, PPA2, PPM1D,
PPM1G, PPP1R12A, PPP1R13B, PPP2R2D, PPP4R1, PRKAG1, PRKAR1B, PRKAR2A, PRKCZ, PRMT3, PSMB1, PTGES2, PTPN11, PUM2, RAB10, RACK1, RAD18, RAI1, RALB, RANBP17, RANGAP1, RAPGEFL1, RARA, RASGEF1B, RERE,
RERG, RHOBTB3, RINT1, RIPK2, RMND5B, RNF111, RNF168, RNF24, RPL28, RPL30, RPL37, RPL39, RPL5, RPL8, RPLP1, RPRD2, RPS21, RPS27A, RPS29, RPS3, RPS6, RPS6KA3, RPS9, RSF1, RTN3,
RTN4, RUFY1, RUSF1, S100A10, SACK1B, SCFD2, SCUBE2, SDCCAG8, SDK1, SEC11A, SEMA3C, SEMA4B, SENP6, SEPTIN7, SERINC5, SERPINA3, SETD3, SF3B2, SIDT1, SINHCAF, SKIL, SLC19A1, SLC24A3, SLC25A25, SLC25A33,
SLC27A4, SLC4A7, SLC71A2, SMYD3, SND1, SNX3, SNX5, SOS2, SPOPL, SPTBN1, SREBF2, SRGAP1, SRPK1, SRPK2, SRRM2, SSH2, SSR1, STK38L, STK40, STRN3, STYXL1, SUCO, SULF2, SYNCRIP, SYT1,
TAF4, TAF7, TANC2, TARBP1, TASOR2, TBC1D16, TCERG1, TCF7L2, TENM3, TET2, TFRC, THOC7, THRAP3, TMCC1, TMEM165, TMEM18, TMEM181, TMEM43, TOM1L1, TOP1, TOP6BL, TOR1AIP2, TPD52, TPM3, TPM4,
TRIM28, TRPS1, TUBB, TUBGCP2, TULP4, TXN2, UACA, UBAP2, UBR2, ULK1, UNC45A, USP22, USP6NL, UTP4, UVRAG, VAV2, VCL, VCP, VDAC1, VMP1, VPS13A, VPS13B, VPS13C, VPS54, VTI1A,
VWA8, WAC, WASF2, WASHC4, WASHC5, WDHD1, WDR47, WDR70, WDR73, WHRN, WWC2, WWOX, WWP1, YME1L1, YWHAZ, ZBTB35, ZFAND3, ZFAND6, ZFC3H1, ZNF703, ZNRF2, ZSWIM6

Gene set: MCF7 AVAGACESTAT 10NM 24H
